R-atenolol-4259
Homo sapiens, Harmonizome dataset CMAP Signatures of Differentially Expressed Genes for Small Molecules

Set type: small molecule perturbation
Association: gene-small molecule associations by differential expression of gene following small molecule perturbation
Measurement: gene expression by microarray

Increased expression (100):
- AAK1 (AP2 associated kinase 1)
- ABCB6 (ATP binding cassette subfamily B member 6 (LAN blood group))
- ACOT11 (acyl-CoA thioesterase 11)
- ADAM20 (ADAM metallopeptidase domain 20)
- AFF2 (ALF transcription elongation factor 2)
- AGXT (alanine--glyoxylate aminotransferase)
- ARID1A (AT-rich interaction domain 1A)
- ASCL1 (achaete-scute family bHLH transcription factor 1)
- ATP10B (ATPase phospholipid transporting 10B (putative))
- ATP1A2 (ATPase Na+/K+ transporting subunit alpha 2)
- CACNA1I (calcium voltage-gated channel subunit alpha1 I)
- CD4 (CD4 molecule)
- CD72 (CD72 molecule)
- CELSR1 (cadherin EGF LAG seven-pass G-type receptor 1)
- CHI3L1 (chitinase 3 like 1)
- CLEC1A (C-type lectin domain family 1 member A)
- CSDC2 (cold shock domain containing C2)
- CSF1 (colony stimulating factor 1)
- CSF2RA (colony stimulating factor 2 receptor subunit alpha)
- CST1 (cystatin SN)
- CX3CR1 (C-X3-C motif chemokine receptor 1)
- CXCR6 (C-X-C motif chemokine receptor 6)
- DMWD (DM1 locus, WD repeat containing)
- DUOX2 (dual oxidase 2)
- E2F2 (E2F transcription factor 2)
- EBF2 (EBF transcription factor 2)
- EPX (eosinophil peroxidase)
- EVI2B (ecotropic viral integration site 2B)
- FAM149A (family with sequence similarity 149 member A)
- FAM174B (family with sequence similarity 174 member B)
- FGB (fibrinogen beta chain)
- FGF18 (fibroblast growth factor 18)
- FGFR2 (fibroblast growth factor receptor 2)
- FGG (fibrinogen gamma chain)
- GBA3 (glucosylceramidase beta 3 (gene/pseudogene))
- GNRH1 (gonadotropin releasing hormone 1)
- GNRH2 (gonadotropin releasing hormone 2)
- GPR27 (G protein-coupled receptor 27)
- GRIA3 (glutamate ionotropic receptor AMPA type subunit 3)
- HAPLN1 (hyaluronan and proteoglycan link protein 1)
- HNRNPH1 (heterogeneous nuclear ribonucleoprotein H1)
- HOXD13 (homeobox D13)
- HRG (histidine rich glycoprotein)
- HSD3B1 (hydroxy-delta-5-steroid dehydrogenase, 3 beta- and steroid delta-isomerase 1)
- HTR3B (5-hydroxytryptamine receptor 3B)
- HTR5A (5-hydroxytryptamine receptor 5A)
- HYAL4 (hyaluronidase 4)
- IFT140 (intraflagellar transport 140)
- INKA2 (inka box actin regulator 2)
- IRF5 (interferon regulatory factor 5)
- KCNH1 (potassium voltage-gated channel subfamily H member 1)
- KCNJ14 (potassium inwardly rectifying channel subfamily J member 14)
- KCNQ1 (potassium voltage-gated channel subfamily Q member 1)
- KIF25 (kinesin family member 25)
- KRTAP5-9 (keratin associated protein 5-9)
- MBNL1 (muscleblind like splicing regulator 1)
- MIER2 (MIER family member 2)
- MUC6 (mucin 6, oligomeric mucus/gel-forming (gene/pseudogene))
- MYH11 (myosin heavy chain 11)
- MYH4 (myosin heavy chain 4)
- MYOZ1 (myozenin 1)
- NF1 (neurofibromin 1)
- NHLH2 (nescient helix-loop-helix 2)
- NOS1AP (nitric oxide synthase 1 adaptor protein)
- OGG1 (8-oxoguanine DNA glycosylase)
- PACRG (parkin coregulated)
- PAX8 (paired box 8)
- PCDHB17P (protocadherin beta 17 pseudogene)
- PDPN (podoplanin)
- PLEKHS1 (pleckstrin homology domain containing S1)
- POM121L9P (POM121 transmembrane nucleoporin like 9, pseudogene)
- POU1F1 (POU class 1 homeobox 1)
- PRDM14 (PR/SET domain 14)
- PRRX2 (paired related homeobox 2)
- RBM12B (RNA binding motif protein 12B)
- REPS1 (RALBP1 associated Eps domain containing 1)
- RGR (retinal G protein coupled receptor)
- SCN2B (sodium voltage-gated channel beta subunit 2)
- SCNN1A (sodium channel epithelial 1 subunit alpha)
- SERPINB3 (serpin family B member 3)
- SFRP5 (secreted frizzled related protein 5)
- SLC17A4 (solute carrier family 17 member 4)
- SLC26A4 (solute carrier family 26 member 4)
- SNCG (synuclein gamma)
- SPI1 (Spi-1 proto-oncogene)
- SPTBN5 (spectrin beta, non-erythrocytic 5)
- SRRM2 (serine/arginine repetitive matrix 2)
- ST14 (ST14 transmembrane serine protease matriptase)
- SUSD4 (sushi domain containing 4)
- TAP2 (transporter 2, ATP binding cassette subfamily B member)
- TJP3 (tight junction protein 3)
- TRH (thyrotropin releasing hormone)
- TRPC4 (transient receptor potential cation channel subfamily C member 4)
- UTF1 (undifferentiated embryonic cell transcription factor 1)
- VTN (vitronectin)
- ZBTB7A (zinc finger and BTB domain containing 7A)
- ZMAT4 (zinc finger matrin-type 4)
- ZNF208 (zinc finger protein 208)
- ZNF407 (zinc finger protein 407)
- ZNF747 (zinc finger protein 747)

Decreased expression (99):
- TUBA3C (tubulin alpha 3c)
- CUZD1 (CUB and zona pellucida like domains 1)
- RGS17 (regulator of G protein signaling 17)
- FANCC (FA complementation group C)
- INCENP (inner centromere protein)
- MFHAS1 (multifunctional ROCO family signaling regulator 1)
- ALDH2 (aldehyde dehydrogenase 2 family member)
- BTBD8 (BTB domain containing 8)
- SPRYD7 (SPRY domain containing 7)
- PWAR5 (Prader Willi/Angelman region RNA 5)
- PAK3 (p21 (RAC1) activated kinase 3)
- IFT54 (intraflagellar transport 54)
- CCP110 (centriolar coiled-coil protein 110)
- HOXA1 (homeobox A1)
- CEP295 (centrosomal protein 295)
- PRKAA2 (protein kinase AMP-activated catalytic subunit alpha 2)
- THRAP3 (thyroid hormone receptor associated protein 3)
- SLC1A3 (solute carrier family 1 member 3)
- VGF (VGF nerve growth factor inducible)
- ARID3A (AT-rich interaction domain 3A)
- VPS11 (VPS11 core subunit of CORVET and HOPS complexes)
- PGPEP1 (pyroglutamyl-peptidase I)
- IDI2-AS1 (IDI2 antisense RNA 1)
- IGSF3 (immunoglobulin superfamily member 3)
- BGLAP (bone gamma-carboxyglutamate protein)
- PAK6 (p21 (RAC1) activated kinase 6)
- KPNA5 (karyopherin subunit alpha 5)
- TM6SF1 (transmembrane 6 superfamily member 1)
- ZNF227 (zinc finger protein 227)
- ST6GALNAC2 (ST6 N-acetylgalactosaminide alpha-2,6-sialyltransferase 2)
- CSRNP3 (cysteine and serine rich nuclear protein 3)
- RAI2 (retinoic acid induced 2)
- TMEM53 (transmembrane protein 53)
- THBS3 (thrombospondin 3)
- ASB7 (ankyrin repeat and SOCS box containing 7)
- SHROOM2 (shroom family member 2)
- H4C4 (H4 clustered histone 4)
- CIDEB (cell death inducing DFFA like effector b)
- TEX15 (testis expressed 15, meiosis and synapsis associated)
- KRT86 (keratin 86)
- AOC2 (amine oxidase copper containing 2)
- ABHD17B (abhydrolase domain containing 17B, depalmitoylase)
- ZNF675 (zinc finger protein 675)
- FER (FER tyrosine kinase)
- CNIH3 (cornichon family AMPA receptor auxiliary protein 3)
- ZDHHC11 (zDHHC palmitoyltransferase 11)
- CYBRD1 (cytochrome b reductase 1)
- SLC44A1 (solute carrier family 44 member 1)
- ZNF606 (zinc finger protein 606)
- MTR (5-methyltetrahydrofolate-homocysteine methyltransferase)
- ZNF34 (zinc finger protein 34)
- ETNK2 (ethanolamine kinase 2)
- PLA2G4A (phospholipase A2 group IVA)
- KCNMB4 (potassium calcium-activated channel subfamily M regulatory beta subunit 4)
- HOOK1 (hook microtubule tethering protein 1)
- RTL10 (retrotransposon Gag like 10)
- ST3GAL5 (ST3 beta-galactoside alpha-2,3-sialyltransferase 5)
- SLITRK5 (SLIT and NTRK like family member 5)
- ZNF83 (zinc finger protein 83)
- CEP112 (centrosomal protein 112)
- NDP (norrin cystine knot growth factor NDP)
- GSTCD (glutathione S-transferase C-terminal domain containing)
- CNTNAP3B (contactin associated protein family member 3B)
- P2RX5 (purinergic receptor P2X 5)
- ARL15 (ARF like GTPase 15)
- PECR (peroxisomal trans-2-enoyl-CoA reductase)
- ARL14 (ARF like GTPase 14)
- KCNMB3 (potassium calcium-activated channel subfamily M regulatory beta subunit 3)
- ZNF74 (zinc finger protein 74)
- CATSPERZ (catsper channel auxiliary subunit zeta)
- TMEM242 (transmembrane protein 242)
- HOXC5 (homeobox C5)
- ZNF492 (zinc finger protein 492)
- PRELID3A (PRELI domain containing 3A)
- PGAP1 (post-GPI attachment to proteins inositol deacylase 1)
- NR1H3 (nuclear receptor subfamily 1 group H member 3)
- RPL23AP32 (ribosomal protein L23a pseudogene 32)
- KMT5A (lysine methyltransferase 5A)
- PPP4R3B (protein phosphatase 4 regulatory subunit 3B)
- PARD6A (par-6 family cell polarity regulator alpha)
- TXLNG (taxilin gamma)
- PLPPR4 (phospholipid phosphatase related 4)
- B3GALT4 (beta-1,3-galactosyltransferase 4)
- PLA2G7 (phospholipase A2 group VII)
- TSPAN8 (tetraspanin 8)
- GMEB1 (glucocorticoid modulatory element binding protein 1)
- ENDOG (endonuclease G)
- RRAGB (Ras related GTP binding B)
- RPH3AL (rabphilin 3A like (without C2 domains))
- RC3H2 (ring finger and CCCH-type domains 2)
- SIX1 (SIX homeobox 1)
- NFKBIL1 (NFKB inhibitor like 1)
- ATAD5 (ATPase family AAA domain containing 5)
- IL17RA (interleukin 17 receptor A)
- SLC16A10 (solute carrier family 16 member 10)
- LMO7 (LIM domain 7)
- PALMD (palmdelphin)
- ABCA3 (ATP binding cassette subfamily A member 3)
- ADTRP (androgen dependent TFPI regulating protein)
